Gene signatures from one study (part 1 of 4)
Organism: Homo sapiens
Source: MSigDB 2026.2.Hs, chemical and genetic perturbations

48 genes: CBX2, ZBTB26, ZNF282, ZBTB7A, ZFX, MAZ, E2F6, HNRNPLL, RNF2, RBFOX2, E2F4, EGR1, POLR2A, CXXC5, MGA, POLR2G, ZNF341, ZNF783, PHF8, GLIS1, ZNF786, EGR2, TFDP1, NRF1, UBTF, KLF15, ZBTB14, ZNF519, RBBP5, ZFP64, ZNF202, CCNT2, L3MBTL2, EGR3, E2F7, SP1, CTBP1, YY1, SP2, VEZF1, E2F3, ZNF257, MAX, SP4, ZNF26, RB1, EZH2, ZNF33B
These are: Transcription factors and DNA binding proteins enriched at promoters of genes whose expression fluctuates during the cell cycle (pVal < 0.05) and peak in G1/S in K562 Source: TableS6_DNABPEnrichment.xlsx.
Set name: PULVER_FOREY_CELLCYCLE_ENRICHED_TFS_G1_S

372 genes: SP2, CREB3, ZNF12, ZNF274, GATA1, HLTF, FOXP1, HES1, ARNT, DMTF1, NRF1, ZNF793, RELA, TAF9B, ZNF444, CEBPZ, ATF6, RBM25, SOX6, SCRT1, ZNF334, NCOA1, CREM, GMEB1, ATF7, BRD4, FOXM1, TARDBP, EGR1, ZNF24, RNF2, LCOR, PCBP1, ZNF749, NR2F1, ZBTB9, RREB1, ZNF586, TAF15, NFYA, ZKSCAN1, NR2F2, XRCC5, ZNF311, SKIL, ZBTB12, HDAC8, STAT5A, EGR3, TBX18, ZNF41, ZNF740, SIN3B, KLF12, POLR2H, PKNOX1, EGR2, SMARCC2, ZNF148, TBPL1, PHB2, ZSCAN22, ZNF83, RAD21, RBM4, ASH1L, ATF1, ZBTB33, E2F6, MBD2, NFIC, ZNF202, ZBED1, FOXA3, MYC, SMARCE1, MYNN, RUNX1, CTCF, ZNF317, TAF7, TCF15, RCOR1, GTF3C2, CDC5L, ZNF384, GATA2, BRD9, KLF6, ETS1, SAFB, HBP1, PHF8, MTA3, AFF4, RBBP5, DEAF1, ZNF175, CTBP1, ZNF282, ZSCAN32, ZNF574, EP300, ZFP91, BHLHE40, ZNF407, KDM1A, ZNF318, GTF2A2, ZNF79, GATAD2A, SMARCA4, ZBTB40, ZBTB1, E2F4, ZNF382, E2F1, HNRNPK, NFRKB, HMGXB4, ZNF239, ZBTB17, NCOR1, RB1, NKRF, DIDO1, ZHX1, BACH1, ELF4, EP400, ZFP64, NEUROD1, ELF2, ZNF783, SIX5, PHF21A, POLR2B, PRPF4, ATF3, ARID1B, ATF4, MITF, ZNF644, MLX, EMSY, ZSCAN29, TAL1, FOXK1, CBFB, SP1, CBX1, CXXC5, MXI1, ZC3H8, ZMIZ1, ZNF609, ZBTB48, NR2F6, TRIM25, TCF3, POLR2A, GABPA, ZBTB43, GTF2F1, ZKSCAN8, CREB3L1, SP4, HCFC1, ZNF143, GABPB1, CREB1, KDM5B, THRB, SUZ12, PHF20, TFE3, MYBL2, CEBPB, ZNF263, PCBP2, MNT, JUND, ATF2, SREBF1, TRIM24, CHD1, CCNT2, CEBPG, AFF1, RFX1, NR2C1, TRIM28, RBM39, STAT6, ZNF316, ZNF507, ZBTB7A, POLR2G, SAP30, SRSF3, ID3, BCL6, ZNF7, KDM4B, VEZF1, SRF, TCF7, TFCP2, TBP, E2F5, HMGN3, USF2, ELK1, ERF, ZNF583, ZNF134, ZNF766, AGO1, MEIS2, GLIS1, NBN, ZBTB26, TCF7L2, POU5F1, ZNF395, CHD2, ARID4B, CC2D1A, MXD1, KAT7, MAFK, MTA1, ZNF589, L3MBTL2, E2F8, GTF2I, FUS, KLF15, PTTG1, SMAD4, YBX3, RHOXF2B, KLF16, PRDM9, ZFX, DMBX1, ZNF322, FOSL1, YY1, ETV5, NR3C1, UBTF, U2AF1, RAD51, ZNF554, BCLAF1, GTF2E2, CUX1, SIRT6, ZNF184, MEF2D, CSDE1, SMARCA5, IRF1, ZSCAN16, FOXJ2, MTA2, HDAC1, TCF12, ZNF3, ZNF431, ZNF165, REST, ZNF215, MEF2A, ZNF197, FOS, ZNF584, FOXK2, ZNF587, ZNF76, IRF9, ZNF281, HSF4, RBFOX2, HDGF, KLF13, ARID3A, KLF1, ZNF764, NFATC3, TAF1, ZKSCAN5, ETV6, DACH1, JUN, CBX3, SUPT5H, ZIC2, ZNF468, GATAD2B, JUNB, SIN3A, ZNF511, THAP1, ZNF30, NR4A1, ZBTB14, ZNF639, MAZ, DDX20, ZBTB2, TEAD1, IKZF1, SMAD3, HMG20A, PBX2, ADNP, PRDM10, OTX1, PML, MAFF, ZNF641, CBFA2T2, TFAP4, ZNF592, KAT2B, FIP1L1, DPF2, CTCFL, LARP7, MLLT1, USF1, E4F1, ZNF324, RLF, PTBP1, NONO, ZNF354B, BCOR, NR2C2, RBM22, ZNF35, NFYB, ESRRA, ETV1, MAX, NFE2, ZEB2, BMI1, E2F3, TFDP1, HNRNPLL, SMC3, CBFA2T3, HMBOX1, SMAD5, ARID2, THAP12, SMAD1, TEAD4, TBL1XR1, ZBTB11, HDAC2, IRF2, TOE1, TCFL5, MIER1, HNRNPL, LEF1, SPI1, ELF1
These are: Transcription factors and DNA binding proteins enriched at promoters of genes whose expression fluctuates during the cell cycle (pVal < 0.05) and peak in G2 in K562 Source: TableS6_DNABPEnrichment.xlsx.
Set name: PULVER_FOREY_CELLCYCLE_ENRICHED_TFS_G2

314 genes: AFF1, AFF4, AGO1, ARID1B, ARID3A, ARID4B, ARNT, ASH1L, ATF1, ATF2, ATF3, ATF4, ATF6, ATF7, BACH1, BCLAF1, BCOR, BHLHE40, BRD4, BRD9, CBFA2T2, CBFA2T3, CBX1, CBX3, CC2D1A, CCNT2, CDC5L, CEBPB, CEBPG, CEBPZ, CHD1, CHD2, CHD4, CREB1, CREB3, CREB3L1, CREM, CTBP1, CTCF, CTCFL, CUX1, CXXC5, DACH1, DDX20, DEAF1, DMBX1, DPF2, E2F1, E2F4, E2F5, E2F6, E2F8, E4F1, EGR1, EGR2, EGR3, ELF1, ELF4, ELK3, EP300, EP400, ERF, ESRRA, ETS1, ETV1, ETV5, ETV6, FIP1L1, FOS, FOSL1, FOXA3, FOXJ2, FOXK1, FOXK2, FOXM1, FOXO4, FOXP1, FUS, GABPA, GABPB1, GATA1, GATA2, GATAD2A, GATAD2B, GLIS1, GMEB1, GTF2E2, GTF2F1, GTF2I, GTF3C2, HBP1, HCFC1, HDAC1, HDAC2, HDAC8, HDGF, HES1, HLTF, HMBOX1, HMG20A, HMGN3, HMGXB4, HNRNPK, HNRNPL, HNRNPLL, ID3, IKZF1, IRF2, JUN, JUNB, JUND, KAT7, KDM1A, KDM4B, KDM5B, KLF1, KLF13, KLF15, KLF16, KLF6, L3MBTL2, LARP7, LCOR, LEF1, MAFK, MAX, MAZ, MBD2, MEF2A, MEF2D, MEIS2, MIER1, MITF, MLLT1, MNT, MTA1, MTA2, MTA3, MXD1, MXI1, MYBL2, MYC, MYNN, NBN, NCOA1, NCOR1, NEUROD1, NFATC3, NFE2, NFIC, NFIX, NFRKB, NFYA, NFYB, NKRF, NONO, NR2C1, NR2C2, NR2F1, NR2F2, NR2F6, NR4A1, NRF1, NSD2, PBX2, PCBP1, PHB2, PHF20, PHF21A, PHF8, PKNOX1, PML, POLR2A, POLR2B, POLR2G, PRDM10, PRPF4, PTBP1, RAD21, RAD51, RB1, RBBP5, RBFOX2, RBM22, RBM25, RBM34, RBM4, RCOR1, RELA, REST, RFX1, RFX5, RLF, RNF2, RUNX1, SAFB, SAP30, SIN3A, SIN3B, SIX5, SKIL, SMAD1, SMAD4, SMAD5, SMARCA4, SMARCA5, SMARCC2, SMARCE1, SMC3, SNIP1, SOX6, SP1, SP2, SP4, SPI1, SREBF1, SRF, SRSF3, STAG1, STAT5A, STAT6, SUPT5H, SUZ12, TAF1, TAL1, TARDBP, TBL1XR1, TBP, TCF12, TCF3, TCF7, TEAD1, TEAD4, TFAP4, TFCP2, TFDP1, THAP1, THAP12, TOE1, TRIM24, TRIM25, TRIM28, U2AF1, UBTF, USF1, USF2, VEZF1, XRCC5, YY1, ZBED1, ZBTB11, ZBTB12, ZBTB17, ZBTB2, ZBTB33, ZBTB40, ZBTB5, ZBTB7A, ZBTB9, ZC3H8, ZEB2, ZFP36, ZFP64, ZFP91, ZFX, ZIC2, ZKSCAN1, ZKSCAN8, ZMYM3, ZNF12, ZNF121, ZNF143, ZNF148, ZNF175, ZNF184, ZNF189, ZNF197, ZNF202, ZNF24, ZNF263, ZNF281, ZNF282, ZNF3, ZNF316, ZNF317, ZNF318, ZNF334, ZNF341, ZNF35, ZNF384, ZNF395, ZNF431, ZNF436, ZNF444, ZNF467, ZNF479, ZNF511, ZNF512, ZNF548, ZNF583, ZNF584, ZNF589, ZNF592, ZNF639, ZNF644, ZNF692, ZNF7, ZNF740, ZNF764, ZNF766, ZNF783, ZNF83, ZSCAN22, ZSCAN29
These are: Transcription factors and DNA binding proteins enriched at promoters of genes whose expression fluctuates during the cell cycle (pVal < 0.05) and peak in G2/M in K562 Source: TableS6_DNABPEnrichment.xlsx.
Set name: PULVER_FOREY_CELLCYCLE_ENRICHED_TFS_G2_M

70 genes: ADNP, ARID1B, ARID2, BCOR, CCNT2, CHD4, CXXC5, DPF2, E2F6, EGR1, ELF1, FOXJ3, GABPB1, GABPB2, GMEB1, GTF2F1, GTF2I, HDAC1, HDAC2, HDGF, HMGN3, HNRNPL, IKZF1, KDM1A, KDM5B, KLF1, KLF10, KLF14, L3MBTL2, MAX, MAZ, MNT, MTA2, MYNN, NFIC, NR2F1, NRF1, NSD2, PCBP1, PHF8, POLR2A, POLR2G, RAD21, RBFOX2, RCOR1, RNF2, SMARCA4, SMARCA5, SMARCE1, SP1, SP4, TFAP4, VEZF1, ZBTB7A, ZFP36, ZFX, ZIC2, ZMYM3, ZNF148, ZNF263, ZNF281, ZNF282, ZNF3, ZNF319, ZNF334, ZNF436, ZNF467, ZNF540, ZNF740, ZNF770
These are: Transcription factors and DNA binding proteins enriched at promoters of genes whose expression fluctuates during the cell cycle (pVal < 0.05) and peak in M in K562 Source: TableS6_DNABPEnrichment.xlsx.
Set name: PULVER_FOREY_CELLCYCLE_ENRICHED_TFS_M

98 genes: SUPT5H, ZFP64, GTF2F1, MNT, CXXC5, ATF7, CCNT2, ATF1, PRPF4, HDAC1, GABPB1, ELF1, ZBTB14, SMAD4, L3MBTL2, MTA3, E2F3, HMGN3, REST, SP4, ZNF382, ZNF786, TAF1, CTBP1, FIP1L1, YY1, GMEB1, THRAP3, ZNF776, SMAD5, KDM5B, ZZZ3, NRF1, ZNF534, SP2, DMTF1, E2F4, ZNF100, ZBTB7A, CREM, CHD2, ZFX, EGR2, SP1, MYC, PHF8, ZNF124, HMGXB4, ZSCAN29, FOS, POLR2B, SIN3A, TFAP4, MGA, UBTF, PML, POLR2A, HNRNPLL, ATF6, E2F5, EGR3, ZNF282, ZBTB1, MAX, POLR2G, CHCHD3, RBFOX2, SAFB, EGR1, EP400, ZNF511, GLIS1, RB1, SMARCA4, AFF4, RBBP5, SOX6, KLF15, E2F1, NONO, E2F6, RNF2, VEZF1, E2F7, ZNF202, MAZ, TBP, ZBTB26, ZNF783, ZNF639, MYBL2, TOE1, TFDP1, ZNF761, E2F8, HNRNPK, ARID4B, POLR2H
These are: Transcription factors and DNA binding proteins enriched at promoters of genes whose expression fluctuates during the cell cycle (pVal < 0.05) and peak in the first half of the S phase (S1) in K562 Source: TableS6_DNABPEnrichment.xlsx.
Set name: PULVER_FOREY_CELLCYCLE_ENRICHED_TFS_S1

363 genes: MAZ, ZBTB11, MEF2A, HNRNPK, KLF13, HES1, DACH1, KAT7, CEBPZ, TCF7L2, ATF4, JUNB, ZBED1, VEZF1, TBP, CHCHD3, TFDP1, ZNF215, ZNF639, ETV5, ZNF184, TCF7, NRF1, NEUROD1, PATZ1, PHF21A, NR4A1, AGO1, KDM5B, POLR2G, ZBTB14, TBL1XR1, ZNF121, ZNF311, SUPT5H, NR2C2, U2AF1, HNRNPH1, YY1, GTF2A2, MXD1, RBM15, NFE2, TEAD1, ZBTB26, CTCFL, CUX1, PCBP1, RBM34, KLF6, HDAC2, DEAF1, SIN3B, NBN, NCOA2, PRPF4, RNF2, GTF2B, HNRNPUL1, CBFB, THRB, ETV1, MEF2D, BHLHE40, JUN, E2F7, NFYA, ZBTB17, FOXK2, ELF4, CTCF, FOXA3, NONO, KLF15, HBP1, ZNF609, LARP7, RB1, CBFA2T3, SMAD5, ZKSCAN1, REST, PTBP1, SKIL, ATF2, E2F4, SMARCE1, ZBTB7A, NKRF, NFIC, HLTF, GABPB1, HDAC1, GTF3C2, DDX20, PHF8, SP1, DPF2, MLLT1, RBM39, JUND, ZNF282, CTBP1, NFYB, SREBF1, PHB1, EGR3, SIN3A, NCOR1, SAP30, TAF7, POLR2B, POLR2H, SP2, SMAD3, GATA2, TFAP4, ZEB2, STAT5A, ZNF148, ZNF382, MBD2, BRD9, SRSF7, IRF1, TCF12, ZNF589, SMARCA4, ZNF318, ZNF12, THAP12, TAF1, ZFP91, ZHX1, ATF3, SETDB1, IKZF1, ATF7, ZNF239, TBPL1, SOX6, SRSF3, TFCP2, RUNX1, HDAC3, CBX1, ZMIZ1, CBX3, ZBTB12, SMARCC2, MEIS2, KDM1A, TAF9B, ZNF511, NR2F2, ZNF83, RCOR1, KDM4B, ERF, MLX, MTA1, LEF1, GTF2F1, STAT6, RLF, TRIM24, TARDBP, FOXP4, ZSCAN22, DMBX1, OTX1, MXI1, RBM25, CREB3, SMAD1, ZNF431, THAP1, NFXL1, ZNF700, HMGXB4, ZNF84, HDGF, ZNF41, GMEB1, UBTF, ID3, FEZF1, ZNF76, ZNF574, BCOR, MYBL2, ZNF644, MAFG, NR1H2, CREB3L1, BCLAF1, MGA, CDC5L, ZSCAN32, KAT2B, ZFP64, NFATC3, ZBTB5, CXXC5, ZNF740, ZFX, SPI1, KLF16, CEBPB, TRIM28, ZNF24, CC2D1A, FOXO4, E2F6, ZC3H4, ZNF528, PRDM10, MTA3, HMBOX1, ZNF766, ZNF449, ZNF143, ZBTB40, NFRKB, ZNF3, TRIM25, RFX1, HNRNPLL, ETV6, CCNT2, ATF1, POLR2A, ZNF350, ZBTB1, ZSCAN29, ZNF395, NSD2, FIP1L1, FOXM1, TOE1, ATF6, MITF, GATAD2B, GTF2I, ASH1L, E2F3, PKNOX1, ZNF197, EGR1, RELA, ETS1, ZNF583, RAD51, USF1, FOXP1, CEBPG, ARID4B, GATAD2A, DMTF1, FOXK1, ARNT, HDAC8, FOXJ2, RBFOX2, EGR2, SMAD4, CSDE1, ARID1B, ZBTB9, CHD2, RBM4, FUS, ZNF7, DIDO1, CBFA2T2, ZNF202, ESRRA, ZKSCAN8, XRCC5, PHF20, MAFF, FOS, ZNF584, FOSL1, ZBTB33, AFF4, ZNF79, E2F5, MAFK, E4F1, SRF, KLF1, HMG20A, EMSY, RREB1, AFF1, CHD7, HNRNPL, CREB1, NR2F1, TAL1, ZNF316, EP300, PML, E2F8, SNRNP70, USF2, ZBTB2, MTA2, ADNP, L3MBTL2, E2F1, ELF1, LCOR, BRD4, SIRT6, TCF3, ZNF274, MNT, RBM22, CGGBP1, SMC3, TAF15, MAX, ZNF384, ZNF626, HSF4, GATA1, CREM, SIX5, ZNF592, ZC3H8, ZNF830, ARID3A, ZNF764, ZNF317, CHD1, GABPA, ZC3H11A, HMGN3, BACH1, SRSF1, TBX18, ELK1, RBBP5, NR2C1, MYC, ZZZ3, SAFB, EP400, TEAD4, PCBP2, KHSRP, IRF2, RFX5, ZNF175, MYNN, ARHGAP35, ZNF281, ZNF263, GTF2E2, HCFC1, NCOA1
These are: Transcription factors and DNA binding proteins enriched at promoters of genes whose expression fluctuates during the cell cycle (pVal < 0.05) and peak in the second half of the S phase (S2) in K562 Source: TableS6_DNABPEnrichment.xlsx.
Set name: PULVER_FOREY_CELLCYCLE_ENRICHED_TFS_S2

469 genes: A1BG, AASDHPPT, ABCB9, ABHD15, ACVR1, ADGRE2, ADI1, ADM5, ADTRP, AHNAK2, AKIRIN1, AKR7A3, ALAS1, ALDH1A1, ALOX5, AMIGO1, ANGPTL4, ANKRD45, AOC2, AOC3, APOBEC3D, APOBR, APOL2, ARHGAP12, ARHGAP17, ARHGEF3, ARIH1, ARLN, ATOSB, ATP8A2, AZU1, B3GALNT2, B3GNT6, B3GNT8, BCL2L11, BLCAP, BMPR2, BSN, BTBD19, BTK, C11orf71, C12orf76, C2CD2L, CA12, CAB39L, CALB1, CALM1, CAMSAP2, CAMSAP3, CAPN11, CAPS, CASP10, CBLB, CCDC102A, CCDC136, CCDC154, CCDC62, CCDC80, CCDC9B, CCNYL1, CD53, CD84, CDKL2, CDKN1C, CEBPD, CELF5, CEP19, CFAP263, CFAP298, CFI, CFP, CHP2, CKAP4, CLDN15, CLDN9, CMTM6, CMYA5, CNKSR1, CNPY4, COMMD5, COX19, CPT2, CPTP, CRB2, CRPPA, CSF3R, CTBS, CTNNB1, CTNS, CXorf38, DBNDD1, DCAF4L1, DCN, DCUN1D5, DDX53, DENND1C, DHFR2, DIRAS1, DISC1, DISP2, DKKL1, DLL4, DNASE1L1, DNM1, DOK4, DQX1, DRC7, DRICH1, DSCR4, DYNLL2, EFCAB12, EFEMP2, EFHC2, EP400P1, EPB41L1, ERICH1, ERMP1, ESPNL, F8, FAM117B, FAM13A, FAM170B, FAM174A, FAM227A, FBXL17, FBXL2, FBXL20, FBXO17, FBXO27, FKBP11, FLNC, FNDC10, FNDC11, FOSL2, FOXD4, FRAT1, FZD4, GBP2, GLMP, GM2A, GMIP, GNGT1, GNPDA1, GPD1, GPR132, GPR157, GRB7, GSDMB, GSTM3, GSTO2, GTF2H5, H1-1, HDAC11, HEATR5A, HELZ2, HID1, HIP1, HOXB5, HOXB6, HPGD, HSPBAP1, ICAM3, IDS, IFNAR2, IFT43, IGF1, IL4R, IL7R, INTS6, ITGA3, ITGAM, ITGAX, ITGB3, ITPRIPL2, JRKL, KCNC3, KCNK13, KCNN1, KIAA1191, KLF2, KLHDC8B, KLHL30, KLHL7, KRABD3, KRCC1, KYAT1, KYNU, LAMTOR5, LAPTM5, LCAT, LEAP2, LFNG, LGALS12, LGALS4, LIMK1, LINC02897, LLGL2, LPAR2, LRP1, LRRC25, LRRC73, LRRC75B, LRRC8E, LSMEM1, LTK, LY6G6C, LYZ, LZTS3, MAGEB1, MAGEB2, MAGI2, MAP10, MAP3K12, MAP4K3, MAPK15, MARVELD1, MASP2, MCF2L2, MED20, MMP14, MMP15, MMRN2, MON1B, MROH6, MRPS30, MSRB1, MTMR12, MTRF1L, MXRA7, MYG1, MYL5, MYO15B, MYO1F, MYOM1, NAA60, NAPSA, NBEAL1, NBPF3, NCKAP5L, NDFIP1, NDN, NES, NEU4, NFKB2, NFKBIB, NKIRAS1, NKX3-2, NLGN3, NMD3, NMNAT1, NPFFR2, NPRL2, NUDT3, NXF1, NYNRIN, OAZ2, OCEL1, OLFM3, OSCP1, OVGP1, P2RX5, P2RX6, PABPN1L, PACSIN3, PALMD, PAPLN, PAQR8, PATL2, PDE11A, PDGFB, PDLIM2, PEAK3, PGBD1, PHETA1, PHKG2, PI16, PIK3C2B, PIK3C3, PIP4K2C, PITX3, PLA2G4C, PLAT, PLAUR, PLD2, PLEC, PLEK, PLEKHA2, PLEKHN1, PLEKHO1, PLPPR2, PML, POLN, PPARA, PPL, PRKCG, PROCR, PROSER1, PRR13, PRR29, PSEN2, PSPH, PTCH2, PTGDR2, PTPN6, PYGM, RAB11FIP4, RAB34, RAB3D, RAB9A, RAG1, RALA, RARS1, RASGRP4, RCOR2, RHBDF2, RINL, RMDN2, RNF11, RNF145, RNF146, RSKR, RTCA, SAP30L, SARDH, SDHAF4, SEC61A2, SELENOW, SELPLG, SEMA4A, SERAC1, SERPINF1, SERPINH1, SETD7, SH3BP1, SH3YL1, SHF, SIGLEC10, SIK2, SIRT7, SLAMF6, SLC23A3, SLC25A29, SLC26A11, SLC2A12, SLC2A4, SLC35B3, SLC35D2, SLC35E4, SLC35F2, SLC35F6, SLC35G2, SLC37A3, SLC38A12, SLC38A7, SLC49A3, SLC6A19, SMIM14, SMIM29, SNAP23, SNCG, SNN, SNX18, SNX19, SNX21, SOSTDC1, SP140L, SPEG, SPINT1, SPIRE1, SPIRE2, SPRING1, SSC4D, STAG3, STRADA, SULT1A2, SV2A, SWAP70, SYNC, SYNPO, TATDN3, TBC1D10A, TBC1D7, TBCEL, TBRG1, TCAP, TENM1, TIMMDC1, TMEM106A, TMEM120B, TMEM184A, TMEM184C, TNFAIP2, TNFRSF4, TNFSF10, TNFSF12, TOB1, TP53INP1, TPRG1L, TRAF5, TRAPPC2L, TRIM25, TRIM29, TRIM35, TRIM38, TSPAN17, TSPOAP1, TTC38, TTC8, TUBAL3, TUSC2, TYSND1, UNC93B1, URB1-DT, VASN, VDR, VENTX, VGF, VMAC, VPS26C, VPS39, VSIR, VTN, VWA1, WASL, WDR47, WDR55, WIPI2, ZBTB1, ZBTB43, ZC3H12A, ZCCHC2, ZCCHC24, ZDHHC11, ZDHHC8, ZFAND2A, ZGLP1, ZMYM3, ZMYND10, ZNF140, ZNF17, ZNF211, ZNF235, ZNF260, ZNF264, ZNF320, ZNF383, ZNF431, ZNF432, ZNF461, ZNF467, ZNF474, ZNF487, ZNF493, ZNF516, ZNF529, ZNF543, ZNF557, ZNF566, ZNF585B, ZNF587, ZNF596, ZNF622, ZNF676, ZNF699, ZNF708, ZNF717, ZNF772, ZNF776, ZSCAN30
These are: Genes whose expression fluctuates during the cell cycle (pVal < 0.05) and peaks in early G1 (eG1) in K562 Source: TableS2_CCExpression.xlsx.
Set name: PULVER_FOREY_CELLCYCLE_PEAKING_EG1

620 genes: ABCA5, ABHD11, ABHD3, ABHD5, ABI2, ACACB, ACAD8, ACD, ACSL6, ACVR1C, ADAM19, ADAM22, ADCK2, ADCY3, ADGRA3, ADIPOR1, AFAP1, AGBL3, AIDA, AKAP13, AKTIP, ALDH9A1, ALG10, ANAPC4, ANKEF1, ANKRD26, ANKRD46, ANXA2R, AP3M2, APAF1, APEX2, APLNR, APPL2, ARFGEF3, ARGLU1, ARHGAP10, ARHGAP28, ARHGAP42, ARHGEF10, ARK2N, ARL6IP6, ARMC12, ARMH4, ARPC5, ASB3, ASTE1, ATOSA, ATP1B1, ATP1B2, ATP2B1, ATP6V1D, ATXN7, AZI2, B4GALT6, BAG5, BCL9, BLOC1S5, BMP10, BPGM, BRAP, BRINP3, BTG2, BTG3, C21orf91, C2CD3, C3orf70, CAMK2N1, CAND1, CAND2, CAPRIN2, CARHSP1, CASP7, CCDC144NL, CCDC82, CCN1, CCNE1, CCNE2, CD226, CD40, CDC14B, CDC25A, CDC6, CDCA7, CDKN2AIP, CEP126, CFAP20DC, CFAP44, CFAP69, CHAF1A, CHAF1B, CHD9, CHDH, CHIC1, CHRNA5, CLSPN, CLTCL1, CNOT9, CNP, COMMD8, CPD, CPEB2, CREBL2, CROT, CSGALNACT2, CSTF3, CYLD, DBR1, DCBLD1, DCK, DCLRE1A, DCLRE1B, DCPH1, DDAH1, DDX47, DENND11, DENND1B, DENND3, DENND5B, DERL2, DGCR6, DGCR8, DICER1, DLC1, DLG3, DMXL2, DNAJC22, DOCK4, DONSON, DOP1A, DOP1B, DPM2, DPYD, DSC2, DSEL, DSG2, DTL, DTX3L, DYNC1I1, DYNLT1, DZIP1L, E2F1, E2F2, EAF2, EDA, EEPD1, EFCAB7, EFNB2, EIF5A2, ELF2, EMSY, EPB41L5, EPG5, EPHX1, ERCC3, ETAA1, EXOSC9, EXT1, FAM168B, FAM217B, FAM241A, FAM241B, FAN1, FANCL, FBXO4, FERMT2, FGD6, FH, FHDC1, FKBP15, FMO5, FMR1, FN3KRP, FOXA1, FOXD3, FOXO6, FPGT, FRG1, FRRS1, FZD1, FZD3, FZD8, GAB1, GAGE1, GAREM1, GAREM2, GBX2, GCFC2, GCH1, GDA, GGCT, GINM1, GINS2, GJC1, GKAP1, GLCE, GLO1, GNB5, GNPDA2, GON7, GPANK1, GPATCH1, GPATCH11, GPD2, GPR153, GPR155, GPR180, GPRASP2, GPS2, GXYLT1, HACE1, HAMP, HAND2, HAT1, HAUS2, HCFC2, HCN3, HEBP1, HECA, HELLS, HFM1, HPF1, HS3ST3B1, HS6ST1, HSF2, HSPA14, HYCC2, ICMT, ID3, IFIH1, IFRD1, IGSF8, IL10RA, IL17RB, IL1A, ING2, INKA2, INSR, INTS7, IQCC, IRAK4, IRX5, ISCA1, ISG20L2, ITGAV, ITGB1BP1, JAG1, KANK2, KBTBD8, KCNAB2, KCNC4, KCTD12, KCTD6, KDSR, KHDC1, KHDRBS3, KIAA0040, KIRREL2, KLF11, KLF13, KLF5, KLHL22, KLHL32, KLHL8, L2HGDH, L3MBTL3, LAMP3, LANCL3, LARGE1, LATS2, LBH, LIMK2, LIN52, LINC01547, LINS1, LMBRD2, LNX1, LNX2, LONRF1, LPCAT1, LPCAT2, LRATD1, LRATD2, LRCH1, LRP11, LRRC28, LRRC42, LRRCC1, LTN1, LYNX1, LYSMD4, MACIR, MAGEE1, MAK, MANBA, MANEA, MANEAL, MAP3K9, MAPK7, MAPRE2, MBOAT1, MCIDAS, MCM10, MCM2, MCM3, MCM4, MCM5, MCM6, MCM9, MCMBP, MCPH1, MCUR1, MEF2A, MEIS2, MET, METTL15, METTL25, METTL9, MFSD1, MIER3, MIMS2, MIS12, MMD, MMS22L, MMUT, MOCOS, MORN1, MPHOSPH8, MREG, MRM2, MSH6, MSX1, MTMR10, MTMR9, MTRES1, MTURN, MYO6, NAAA, NAP1L5, NBEA, NBL1, NEK7, NFIB, NFXL1, NFYA, NFYB, NGFR, NHLRC3, NMT2, NOTCH4, NPAT, NPC1, NPHP3, NR4A2, NTAN1, NXT2, OAT, OGDHL, OGG1, OLFM2, OSGIN2, OTUD1, OTULIN, OXCT2, OXR1, PALB2, PANK2, PAPOLB, PARD6G, PARP14, PARP9, PASK, PAX9, PCDHGB6, PCGF6, PCNA, PDE7A, PDPK1, PELI1, PEX1, PEX13, PGM2L1, PHF12, PHF3, PHF5A, PHLPP1, PHLPP2, PKD2, PLCG2, PLEKHH2, PLSCR1, PLSCR4, PMAIP1, PNPLA8, POLD3, POLR2C, POU3F2, PPAT, PPM1K, PPP2R3A, PPP3CA, PRDM2, PRKAA2, PRKAB2, PRKACB, PRMT9, PRPF38A, PRPF4, PRRG1, PRXL2B, PSMC3IP, PTCH1, PTER, PTGER3, PTPN21, PYGL, RAB23, RAB6B, RABGAP1L, RAD51D, RAD54B, RAD9A, RALGPS2, RANBP6, RAP2A, RAPH1, RASD1, RASL11B, RB1, RBBP8, RBM11, RBM4B, RCOR3, RECQL, REEP3, RELL1, RFC4, RFXAP, RGS2, RHBDL3, RHOBTB2, RMC1, RMDN1, RMI1, RMI2, RNASEH2B, RNF121, RNF138, RNF144B, RTN4R, RUSC1, RXYLT1, SANBR, SAR1B, SAXO2, SBK1, SCN1B, SCYL3, SDCCAG8, SDE2, SDR42E1, SEC22A, SEC24D, SENP5, SEPSECS, SERPINI1, SESN1, SESTD1, SETX, SFR1, SFT2D2, SGTB, SH3BGRL2, SHOX2, SLBP, SLC15A4, SLC22A4, SLC25A24, SLC30A10, SLC35G1, SLC36A4, SLC38A9, SLC4A7, SLC5A5, SLF1, SLF2, SMIM13, SMYD4, SNAP29, SNIP1, SNX30, SOAT1, SOD2, SP4, SPAG1, SPATA33, SPICE1, SPMAP2L, SPOPL, SRPRA, ST3GAL1, STARD3NL, STIM2, STK38L, STK39, STK4, STOM, STON1, STRADB, STRN, STX7, STYX, SVEP1, SVIP, SYCP2, SYNJ1, SYT10, SYTL3, SYTL4, TACC1, TAP1, TBC1D2B, TBC1D8, TBCK, TCAF1, TCF7, TDRD5, TEX15, TFF1, TGFB3, THAP6, THAP9, THYN1, TIFA, TIPIN, TIRAP, TLE4, TMC8, TMEFF1, TMEM123, TMEM161B, TMEM168, TMEM170B, TMEM192, TMEM223, TMEM37, TMEM64, TMEM80, TMTC3, TOM1L1, TOMM5, TOP3A, TOPORS, TP73, TPD52L1, TRIM36, TRIM45, TRIM52, TRIM62, TRPA1, TRPC1, TRPC3, TRPS1, TSHZ3, TSSK3, TTC21B, TTC7A, TTLL7, TUBB4A, TUFT1, TXNRD3, UBQLN2, UBR7, UBTD2, UCK1, UFL1, UHRF2, ULBP2, ULK4, UNC119B, USP13, USP37, USP46, USP53, UXS1, VEZT, WASF3, WDCP, WDFY3, WDR76, WDR91, WNK2, WNT9A, XRCC2, XRCC3, XYLB, YIPF6, YRDC, ZBTB14, ZDHHC13, ZDHHC21, ZDHHC23, ZDHHC6, ZFP90, ZFR, ZFYVE19, ZNF180, ZNF324, ZNF367, ZNF43, ZNF433, ZNF442, ZNF483, ZNF519, ZNF594, ZNF620, ZNF646, ZNF711, ZNF726, ZNF75A, ZSCAN9
These are: Genes whose expression fluctuates during the cell cycle (pVal < 0.05) and peaks in G1/S transition (G1/S) in K562 Source: TableS2_CCExpression.xlsx.
Set name: PULVER_FOREY_CELLCYCLE_PEAKING_G1_S

777 genes: AAAS, ABCA2, ABCB8, ABCC1, ABCF1, ABCF2, ACIN1, ACTMAP, ACTN1, ACTN4, ADD2, AFG2A, AFG3L2, AHCYL1, AIP, AIRIM, AKAP6, AKT1, AKT2, ALKBH5, ANAPC16, ANAPC7, ANK1, ANKRD11, ANKRD27, ANKRD54, ANLN, AP1B1, AP1M1, AP2B1, APEX1, APOLD1, ARAF, ARF6, ARHGAP11A, ARHGAP19, ARHGAP33, ARHGAP35, ARHGAP4, ARHGAP6, ARHGDIA, ARID1B, ARIH2, ARL2, ARMC6, ASCC1, ASCC2, ASXL1, ATF4, ATF7, ATL2, ATN1, ATP6V0A1, ATP6V1E2, ATRAID, ATXN7L2, AUP1, AURKB, B3GALT6, B4GALNT1, BAG6, BAMBI, BAP1, BCL2L1, BEX1, BICD1, BICRA, BLOC1S3, BLTP2, BOD1, BORA, BORCS6, BRD4, BTN2A1, BUB1B, BUB3, C10orf95, C2orf69, C3AR1, C6orf89, CABIN1, CALCOCO2, CAMKK2, CAMTA2, CANT1, CARS1, CASC3, CAVIN2, CBFA2T3, CBS, CCDC18, CCDC77, CCDC97, CCM2, CCNA2, CCNG2, CCT3, CD151, CDC25C, CDC27, CDC42EP1, CDC42SE1, CDCA2, CDCA3, CDK1, CDK16, CDK5RAP1, CDKN1B, CDKN2C, CDR2, CENPC, CENPF, CENPI, CENPT, CENPW, CEP131, CEP250, CEP55, CEP85, CEP89, CERS2, CFLAR, CHD6, CHMP7, CIT, CIZ1, CKAP2, CKAP2L, CKS1B, CLASP2, CLCN6, CLPB, CLPP, CMSS1, CMTR1, CNKSR3, COASY, COG4, COL25A1, COLGALT2, COPS7B, COQ5, COQ7, COQ9, CREBBP, CRY2, CSNK1G2, CSTF1, CTDNEP1, CTU2, CUEDC2, CUX1, CXXC5, CYTH2, DAP3, DBF4, DCAF15, DCAF4, DCAF7, DCHS1, DCPS, DCTN2, DDX27, DDX39A, DDX41, DENND1A, DEPDC1B, DGKZ, DHX16, DHX37, DHX8, DIAPH1, DIS3L2, DMAP1, DMBX1, DNAJA3, DNAL4, DNPEP, DOCK8, DOT1L, DPF2, DSTYK, DTYMK, DUS1L, DUS2, DUS3L, DUSP16, DYNC1H1, DYRK3, EARS2, ECSIT, ECT2, EEFSEC, EFTUD2, EHMT1, EIF2AK3, EIF2B2, EIF2B5, EIF3B, EIF4EBP1, EIF4G3, ELK1, EMC10, EMD, ENDOG, ENO1, ENOX2, ENPP3, ENSG00000187951, EP400, EPHB4, EPN1, ERI3, ESPL1, ESRRA, ETV5, EVL, EYA3, F2RL3, FAAP100, FADD, FADS2, FAM120A, FAM178B, FAM193A, FAM216A, FAM234A, FAM50A, FAM89A, FARSA, FBXL15, FBXO34, FBXW5, FCHO1, FDFT1, FDPS, FIZ1, FLOT2, FNBP4, FOSL1, FOXA2, FOXA3, FOXG1, FOXK2, FPR3, G3BP1, GAB2, GABRE, GANAB, GATA2, GATAD2B, GGA1, GLB1L, GLUL, GLYR1, GMPR, GNB1, GNB2, GP6, GPR68, GPS1, GRAP2, GSE1, GTF3C2, GTPBP2, H2AX, HARS1, HCFC1R1, HCG27, HDAC6, HDDC3, HDLBP, HECTD1, HECTD4, HERC1, HES1, HGH1, HIPK2, HJURP, HK1, HLCS, HM13, HMGB2, HMGCR, HMX3, HNRNPUL1, HOMEZ, HSCB, HSF1, HSPA1L, HTT, HYAL2, HYLS1, IARS1, ID1, IDH3G, IER5, IFRD2, IGF2BP2, IGFBP4, IL16, INCENP, INPP1, INTS1, IQGAP3, IQSEC1, IRF2BP1, IRF2BP2, ITGA4, ITIH5, JAK2, JMJD8, KAZN, KCNAB1, KCNK5, KDM3B, KDM5C, KIAA0319L, KIAA0586, KIAA1614, KIF11, KIF18A, KIF18B, KIF20B, KIF22, KIF23, KIF2C, KIFC1, KIFC3, KLF6, KLHL12, KMT2D, KMT5A, KNL1, KPTN, KSR1, LARP1, LARS2, LDLR, LIG3, LIPG, LMAN2L, LMLN, LMNB1, LMO2, LONP1, LSM2, LSR, LTAP1, LYPLA2, MAD2L2, MADD, MAF1, MAGI1, MANBAL, MAP1B, MAP2K7, MARK3, MARS1, MAST4, MBD6, MECP2, MECR, MED16, MED22, MED24, MED29, MED8, MEIOSIN, MEPCE, METTL4, MEX3C, MFGE8, MFSD11, MGAT2, MICAL3, MICU1, MIDEAS, MINK1, MINPP1, MIS18BP1, MKI67, MKS1, MLLT1, MLST8, MMAB, MMP17, MMS19, MON1A, MORC2, MPDU1, MPI, MPRIP, MRPL12, MRPL14, MRPL15, MRPL16, MRPL28, MRPS2, MSL1, MSL2, MTG2, MTHFD1L, MTHFR, MTRFR, MTX1, MUC1, MXD3, MYADM, MYC, MYCL, MYEOV, MYH9, MYLK2, MYO1D, MYO3B, NAIF1, NBAS, NCAPG, NCAPH, NCLN, NCOA5, NCOR1, NCOR2, NCSTN, NDC80, NDUFAF3, NELFE, NEU3, NFATC3, NFE2, NFIX, NFKBIA, NIBAN1, NIF3L1, NISCH, NLE1, NME6, NMT1, NOC4L, NOTUM, NPRL3, NQO1, NQO2, NSFL1C, NT5C, NUCB1, NUDCD3, NUDT6, NUF2, NUMA1, NUP98, NUSAP1, NUTM2A, OGFOD3, OIP5, OR2W3, OSBP, PAFAH1B1, PAN2, PAPPA, PARPBP, PCED1A, PCK2, PCSK6, PCYT1A, PDIK1L, PEX14, PFKL, PFKP, PGD, PGP, PGPEP1, PHACTR4, PHF19, PHF20, PHGDH, PIEZO1, PIM2, PIM3, PIN1, PITX1, PKN3, PLCD1, PLCL1, PLXNA1, PMF1, PMFBP1, PNRC2, POC1A, POC5, POLD2, POLG, POLH, PPAN, PPIL2, PPM1E, PPP1CA, PPP1R35, PPP1R3C, PPP1R7, PPP4R1, PRC1, PRMT1, PROSER3, PRPF31, PRR14, PRRC2A, PRSS21, PSAT1, PSKH1, PSMB5, PSMC3, PTK2, PTPN7, PTPRB, PUS1, R3HDM2, RAB10, RAB11B, RAB1B, RAB3GAP1, RAB8A, RABGGTA, RABL6, RACGAP1, RAI1, RBM19, RBSN, RCC2, RCCD1, RECQL5, RELA, RETREG2, RFT1, RGS14, RHEB, RHEBL1, RHNO1, RHOH, RIPK1, RNF214, RNF220, RNF24, RPAP1, RPTOR, RPUSD2, RPUSD4, RREB1, RRP1, RRP12, RSBN1, RUFY1, RUMY1, RUMY4, S1PR3, SACK1D, SACK1H, SAMD1, SAMD4B, SAP30, SAPCD1, SARS1, SARS2, SASH1, SAYSD1, SCAMP3, SCAMP4, SDR39U1, SEC22C, SEMA4B, SEPTIN8, SEPTIN9, SERTAD3, SETD1B, SETDB1, SF1, SFSWAP, SGF29, SGO1, SGSM3, SH2B3, SIGLEC8, SIK3, SLC10A4, SLC25A1, SLC25A25, SLC27A2, SLC29A2, SLC35A4, SLC40A1, SLC43A2, SLC4A2, SLC6A9, SLC7A5, SLMAP, SLX4, SMAP2, SMARCA4, SMARCB1, SMARCD1, SMG5, SMURF1, SMYD5, SNAPC3, SNRPA, SNUPN, SNX12, SNX17, SPAG5, SPAG7, SPAG9, SPEN, SPN, SPOUT1, SPPL3, SPRED2, SREBF1, SREBF2, SRGN, SRSF9, SSBP4, ST3GAL2, ST3GAL3, STARD8, STAT5B, STC2, STK11, STK11IP, STK25, STK36, STK40, STRIP1, STRIP2, SUGP2, TAB1, TACO1, TAF4, TAF5, TAF8, TAFAZZIN, TALDO1, TARS2, TBC1D14, TBC1D31, TBCD, TBL2, TCF25, TCTN3, TDP1, TENT4A, TFAP4, TGIF1, THOC6, THOP1, TIMM44, TM9SF4, TMEM138, TMEM158, TMEM185B, TMEM231, TMEM250, TMEM259, TMEM268, TMEM87A, TMEM94, TNFRSF10A, TNFRSF1A, TNFRSF8, TNKS, TNPO2, TNPO3, TOMM40L, TOP2A, TOR1B, TOR2A, TPCN1, TPST2, TPX2, TRAF3, TRAF7, TRAP1, TRAPPC9, TRIB3, TRIM24, TRMT1, TRPC4AP, TRUB2, TSEN2, TSKU, TTC28, TTC7B, TTC9C, TTK, TTLL12, TUBB4B, TUBD1, TUBGCP2, TXNDC15, TXNRD2, TYK2, TYMP, UBC, UBL4A, UBN1, UBQLN4, UBR5, UBXN10, UBXN11, UCK2, UCP2, UNC13B, UNKL, UQCRC1, UROD, USF2, USP20, USP22, USP5, USP54, USP6NL, UTP18, VAC14, VARS2, VCP, VEGFA, VPS25, VPS37C, VPS4A, VPS51, VPS52, VPS72, VSTM4, WASF2, WDPCP, WDR18, WDR25, WDR6, WDR62, WDR74, WIZ, WNK4, WWP2, XPO5, XRRA1, YARS1, YBX3, YIF1A, YJU2, ZBTB3, ZBTB42, ZC2HC1C, ZC3H3, ZC3H4, ZC3H7A, ZC3H7B, ZC3HC1, ZCCHC14, ZCCHC8, ZDHHC12, ZDHHC14, ZFAND2B, ZFAND4, ZFAT, ZFP36L2, ZMAT2, ZNF318, ZNF414, ZNF511, ZNF518B, ZNF574, ZNF609, ZNF628, ZNF697, ZNF787, ZNRF3, ZSCAN22
These are: Genes whose expression fluctuates during the cell cycle (pVal < 0.05) and peaks in G2 (G2) in K562 Source: TableS2_CCExpression.xlsx.
Set name: PULVER_FOREY_CELLCYCLE_PEAKING_G2

Publication: Pulver C et al., PMID 40555235
Datasets: GSE280595
Abstract: Transcription regulation during the cell cycle is crucial for ensuring genes are expressed at the right time and in the correct amounts, coordinating key processes like DNA replication, mitosis, and cell division. In our study,
